Organism: Homo sapiens
Source: Enrichr library LINCS L1000 Chem Pert
Set type: genes differentially expressed after treatment with a drug or compound
Resource: https://clue.io/

Up-regulated or higher (78):
AKR1C1 AKR1C2 APOD ARL6IP5 ARMCX2 ASS1 BEX1 BTG2 CCL20 CCL5 CCN1 CFB CITED2 CNPY2 CRABP1 CTTN CYP2B7P DES DHRS7 DUSP1 FN1 GDF15 GLRX GLS GOLGA8A
GOLGA8B GSN GSTA4 GSTT1 GULP1 IDS IFI27 IFITM1 IGFBP4 IGFBP6 IKBKE IL1B IL32 ISG15 ISG20 JUN KIAA0485 LGALS3BP LXN MAGED1 MGP MIR22HG MMP1 MT1X MVP
NCK1 NEFL OBSL1 ORAI3 PAPSS2 PDZK1IP1 PHLDA2 PLA2G2A PLAAT4 POLD4 PRNP PYCARD RARRES1 RNASET2 SCD5 SEL1L3 SIDT2 SLC67A1 SMPDL3A SPOCK1 ST3GAL5 STAT1 STC1 SULF1 TFPI
TGM2 TIMP1 TPD52L1

Down-regulated or lower (107):
- CDC20 (cell division cycle 20)
- YKT6 (YKT6 vesicular SNARE protein)
- TTK (TTK protein kinase)
- MCM2 (minichromosome maintenance complex component 2)
- HSPA2 (heat shock protein family A (Hsp70) member 2)
- CDC7 (cell division cycle 7)
- LMNB1 (lamin B1)
- FOXM1 (forkhead box M1)
- CENPF (centromere protein F)
- HMMR (hyaluronan mediated motility receptor)
- MCM10 (minichromosome maintenance 10 replication initiation factor)
- ZWINT (ZW10 interacting kinetochore protein)
- FEN1 (flap structure-specific endonuclease 1)
- FBXO5 (F-box protein 5)
- CEP55 (centrosomal protein 55)
- MYBL2 (MYB proto-oncogene like 2)
- USP1 (ubiquitin specific peptidase 1)
- DONSON (DNA replication fork stabilization factor DONSON)
- CDKN3 (cyclin dependent kinase inhibitor 3)
- AURKA (aurora kinase A)
- ASF1B (anti-silencing function 1B histone chaperone)
- DTL (denticleless E3 ubiquitin protein ligase adapter)
- MAD2L1 (mitotic arrest deficient 2 like 1)
- HJURP (Holliday junction recognition protein)
- TPX2 (TPX2 microtubule nucleation factor)
- HSPA1A (heat shock protein family A (Hsp70) member 1A)
- GMNN (geminin DNA replication inhibitor)
- NSD2 (nuclear receptor binding SET domain protein 2)
- ATAD2 (ATPase family AAA domain containing 2)
- CA2 (carbonic anhydrase 2)
- MELK (maternal embryonic leucine zipper kinase)
- RRM2 (ribonucleotide reductase regulatory subunit M2)
- GINS2 (GINS complex subunit 2)
- KIFC1 (kinesin family member C1)
- PRKD3 (protein kinase D3)
- AURKB (aurora kinase B)
- FGFR3 (fibroblast growth factor receptor 3)
- DEPDC1 (DEP domain containing 1)
- HSPA8 (heat shock protein family A (Hsp70) member 8)
- TYMS (thymidylate synthetase)
- ASPM (assembly factor for spindle microtubules)
- KIF4A (kinesin family member 4A)
- CENPA (centromere protein A)
- HERC5 (HECT and RLD domain containing E3 ubiquitin protein ligase 5)
- PBK (PDZ binding kinase)
- NCAPG (non-SMC condensin I complex subunit G)
- SMC4 (structural maintenance of chromosomes 4)
- SYNE2 (spectrin repeat containing nuclear envelope protein 2)
- CASP2 (caspase 2)
- LPL (lipoprotein lipase)
- SPC25 (SPC25 component of NDC80 kinetochore complex)
- PRC1 (protein regulator of cytokinesis 1)
- UBR7 (ubiquitin protein ligase E3 component n-recognin 7)
- MCM4 (minichromosome maintenance complex component 4)
- KIF15 (kinesin family member 15)
- NDC80 (NDC80 kinetochore complex component)
- C2CD2 (C2 calcium dependent domain containing 2)
- TMEM97 (transmembrane protein 97)
- TMSB15A (thymosin beta 15A)
- CENPE (centromere protein E)
- NCAPG2 (non-SMC condensin II complex subunit G2)
- ESPL1 (extra spindle pole bodies like 1, separase)
- PSRC1 (proline and serine rich coiled-coil 1)
- CCNA2 (cyclin A2)
- TOP2A (DNA topoisomerase II alpha)
- TACC3 (transforming acidic coiled-coil containing protein 3)
- KIF18B (kinesin family member 18B)
- KIF20A (kinesin family member 20A)
- CDK1 (cyclin dependent kinase 1)
- STMN1 (stathmin 1)
- CCNF (cyclin F)
- CCNE2 (cyclin E2)
- BUB1 (BUB1 mitotic checkpoint serine/threonine kinase)
- RAPGEF2 (Rap guanine nucleotide exchange factor 2)
- ANP32E (acidic nuclear phosphoprotein 32 family member E)
- PTMA (prothymosin alpha)
- CDCA3 (cell division cycle associated 3)
- BUB1B (BUB1 mitotic checkpoint serine/threonine kinase B)
- DLGAP5 (DLG associated protein 5)
- CDKN2C (cyclin dependent kinase inhibitor 2C)
- NEIL3 (nei like DNA glycosylase 3)
- APOBEC3B (apolipoprotein B mRNA editing enzyme catalytic subunit 3B)
- POLE2 (DNA polymerase epsilon 2, accessory subunit)
- NEK2 (NIMA related kinase 2)
- HMGB1 (high mobility group box 1)
- CDT1 (chromatin licensing and DNA replication factor 1)
- NUSAP1 (nucleolar and spindle associated protein 1)
- HMGB2 (high mobility group box 2)
- EZH2 (enhancer of zeste 2 polycomb repressive complex 2 subunit)
- FANCI (FA complementation group I)
- TMPO (thymopoietin)
- UBE2C (ubiquitin conjugating enzyme E2 C)
- KIF11 (kinesin family member 11)
- LIG1 (DNA ligase 1)
- BIRC5 (baculoviral IAP repeat containing 5)
- LHX2 (LIM homeobox 2)
- MKI67 (marker of proliferation Ki-67)
- RAD21 (RAD21 cohesin complex component)
- MMD (monocyte to macrophage differentiation associated)
- HNRNPL (heterogeneous nuclear ribonucleoprotein L)
- NIBAN1 (niban apoptosis regulator 1)
- CDC6 (cell division cycle 6)
- MCM5 (minichromosome maintenance complex component 5)
- EFHD1 (EF-hand domain family member D1)
- NCAPD2 (non-SMC condensin I complex subunit D2)
- CDCA8 (cell division cycle associated 8)
- GTSE1 (G2 and S-phase expressed 1)

Set: LJP006 A375 24H-palbociclib-0.37
